# CPC013 HA1E 6H-s1154-10.0

Organism: Homo sapiens
Source: Enrichr library LINCS L1000 Chem Pert
Set type: genes differentially expressed after treatment with a drug or compound
Resource: https://clue.io/

Up-regulated or higher (110):
- ABI2 (abl interactor 2)
- ADCY9 (adenylate cyclase 9)
- ANO10 (anoctamin 10)
- ARID4B (AT-rich interaction domain 4B)
- ASS1 (argininosuccinate synthase 1)
- AXIN1 (axin 1)
- BEX4 (brain expressed X-linked 4)
- CALCRL (calcitonin receptor like receptor)
- CAPRIN1 (cell cycle associated protein 1)
- CCND1 (cyclin D1)
- CDK16 (cyclin dependent kinase 16)
- CFAP68 (cilia and flagella associated protein 68)
- COCH (cochlin)
- COPZ2 (coat protein complex I subunit zeta 2)
- CPD (carboxypeptidase D)
- CUL9 (cullin 9)
- CXCR4 (C-X-C motif chemokine receptor 4)
- DPF2 (double PHD fingers 2)
- DTNA (dystrobrevin alpha)
- DUSP6 (dual specificity phosphatase 6)
- EFCAB11 (EF-hand calcium binding domain 11)
- EHD2 (EH domain containing 2)
- EIF1AX (eukaryotic translation initiation factor 1A X-linked)
- ENTREP3 (endosomal transmembrane epsin interactor 3)
- EPAS1 (endothelial PAS domain protein 1)
- EPS15 (epidermal growth factor receptor pathway substrate 15)
- ERG28 (ergosterol biosynthesis 28 homolog)
- EXT1 (exostosin glycosyltransferase 1)
- FLJ42627 (uncharacterized LOC645644)
- GAPDH (glyceraldehyde-3-phosphate dehydrogenase)
- GNG5 (G protein subunit gamma 5)
- GRIK1 (glutamate ionotropic receptor kainate type subunit 1)
- GRK6 (G protein-coupled receptor kinase 6)
- HAVCR1 (hepatitis A virus cellular receptor 1)
- HSPG2 (heparan sulfate proteoglycan 2)
- HUNK (hormonally up-regulated Neu-associated kinase)
- HUS1 (HUS1 checkpoint clamp component)
- ID4 (inhibitor of DNA binding 4)
- IFNGR1 (interferon gamma receptor 1)
- IFT81 (intraflagellar transport 81)
- IGF1R (insulin like growth factor 1 receptor)
- IGHM (immunoglobulin heavy constant mu)
- IL16 (interleukin 16)
- INHBE (inhibin subunit beta E)
- INTS9 (integrator complex subunit 9)
- IQCH (IQ motif containing H)
- IRF5 (interferon regulatory factor 5)
- ITGA2B (integrin subunit alpha 2b)
- ITGB1BP1 (integrin subunit beta 1 binding protein 1)
- ITGBL1 (integrin subunit beta like 1)
- KCNA3 (potassium voltage-gated channel subfamily A member 3)
- KCNJ12 (potassium inwardly rectifying channel subfamily J member 12)
- KCNQ2 (potassium voltage-gated channel subfamily Q member 2)
- KDM5B (lysine demethylase 5B)
- LIMK1 (LIM domain kinase 1)
- LIN7A (lin-7 cell polarity scaffold A)
- LPAR2 (lysophosphatidic acid receptor 2)
- LSM14A (LSM14A mRNA processing body assembly factor)
- MAB21L1 (mab-21 like 1)
- MAP2K2 (mitogen-activated protein kinase kinase 2)
- MARS1 (methionyl-tRNA synthetase 1)
- MBD3 (methyl-CpG binding domain protein 3)
- MEIS3P1 (Meis homeobox 3 pseudogene 1)
- MRM1 (mitochondrial rRNA methyltransferase 1)
- MT1G (metallothionein 1G)
- MTMR7 (myotubularin related protein 7)
- NBR1 (NBR1 autophagy cargo receptor)
- NCR1 (natural cytotoxicity triggering receptor 1)
- NCR3 (natural cytotoxicity triggering receptor 3)
- NPEPL1 (aminopeptidase like 1)
- NPHP1 (nephrocystin 1)
- NPHP4 (nephrocystin 4)
- NPHS1 (NPHS1 adhesion molecule, nephrin)
- NPRL3 (NPR3 like, GATOR1 complex subunit)
- NPY (neuropeptide Y)
- NRIP3 (nuclear receptor interacting protein 3)
- OGDH (oxoglutarate dehydrogenase)
- PATJ (PATJ crumbs cell polarity complex component)
- PBX1 (PBX homeobox 1)
- PIGF (phosphatidylinositol glycan anchor biosynthesis class F)
- PLCE1 (phospholipase C epsilon 1)
- PLEKHH3 (pleckstrin homology, MyTH4 and FERM domain containing H3)
- PMEPA1 (prostate transmembrane protein, androgen induced 1)
- POLR2I (RNA polymerase II subunit I)
- POU3F2 (POU class 3 homeobox 2)
- PPIA (peptidylprolyl isomerase A)
- PPID (peptidylprolyl isomerase D)
- PPP1R14B (protein phosphatase 1 regulatory inhibitor subunit 14B)
- PRAF2 (PRA1 domain family member 2)
- PRDM5 (PR/SET domain 5)
- PTGDS (prostaglandin D2 synthase)
- PTGES (prostaglandin E synthase)
- PTMA (prothymosin alpha)
- PTPN13 (protein tyrosine phosphatase non-receptor type 13)
- PTPN21 (protein tyrosine phosphatase non-receptor type 21)
- PWP1 (PWP1 homolog, endonuclein)
- REEP4 (receptor accessory protein 4)
- RPA1 (replication protein A1)
- RREB1 (ras responsive element binding protein 1)
- SLC1A4 (solute carrier family 1 member 4)
- SYNRG (synergin gamma)
- TBC1D1 (TBC1 domain family member 1)
- TCP11L1 (t-complex 11 like 1)
- TRPM3 (transient receptor potential cation channel subfamily M member 3)
- UBR7 (ubiquitin protein ligase E3 component n-recognin 7)
- WASHC3 (WASH complex subunit 3)
- XK (X-linked Kx blood group antigen, Kell and VPS13A binding protein)
- ZFAND5 (zinc finger AN1-type containing 5)
- ZNF821 (zinc finger protein 821)
- ZNF83 (zinc finger protein 83)

Down-regulated or lower (101):
HADHB, CYP4B1, AMDHD2, FAM20B, CALM1, H2BC5, DKC1, AZI2, ELOC, GNL3LP1, NHLRC2, ERMP1, BCL7A, CCL18, CLEC4M, EPHA7, DICER1, GNA11, DYRK2, TBC1D31, IL13RA1, BLNK, BLOC1S1, AFM, ATAT1,
EIF1AX, RAB27A, CPNE6, HESX1, AKT3, GGA2, ACSBG1, CDC14B, EHD1, DDR1, CAPZB, APOC4, CACNB1, AMT, ADCY2, ATXN7L1, FXYD5, TPM1, CCDC85B, CCHCR1, GABRR2, APOOL, AQP1, EEF1D, ALDH6A1,
DEPDC5, ARRB2, DRD1, GJB5, CHI3L1, DYNC2LI1, DNAJC22, CELSR3, CYP1A1, CD7, CBLB, ATP2A3, ARHGAP25, APOE, AP4E1, ACTG1, PIN1, BMP8A, CYLD, H4C4, HCG4, UBE3C, AIMP2, CENPF, NRIP1,
BRCA2, CCDC25, CD84, HADHA, TJP1, AAGAB, CEP83, BLK, CDH4, TIPARP, BCAT2, AMZ2, ASGR2, CLDN7, BABAM2, DHRS2, GCAT, IFT122, ABHD2, AICDA, CCR9, CIB2, AP1M2, FANCI, GPATCH8,
IKBKE
